Set: LJP005 HS578T 24H-PD-0325901-0.04
Species: Homo sapiens
Database: Enrichr library LINCS L1000 Chem Pert
Set type: genes differentially expressed after treatment with a drug or compound
Resource: https://clue.io/

Up-regulated or higher (66):
- ABHD4 (abhydrolase domain containing 4, N-acyl phospholipase B)
- ADA (adenosine deaminase)
- AKR1C3 (aldo-keto reductase family 1 member C3)
- ANXA4 (annexin A4)
- ARID5B (AT-rich interaction domain 5B)
- ARMCX6 (armadillo repeat containing X-linked 6)
- ASPN (asporin)
- ASS1 (argininosuccinate synthase 1)
- ATF3 (activating transcription factor 3)
- ATP1B1 (ATPase Na+/K+ transporting subunit beta 1)
- BCL2A1 (BCL2 related protein A1)
- BEX3 (brain expressed X-linked 3)
- BST2 (bone marrow stromal cell antigen 2)
- CD300A (CD300a molecule)
- CD58 (CD58 molecule)
- CHI3L1 (chitinase 3 like 1)
- CRYAB (crystallin alpha B)
- CSRP1 (cysteine and glycine rich protein 1)
- CYB561 (cytochrome b561)
- DDR1 (discoidin domain receptor tyrosine kinase 1)
- DSP (desmoplakin)
- DUSP10 (dual specificity phosphatase 10)
- DUSP22 (dual specificity phosphatase 22)
- FABP4 (fatty acid binding protein 4)
- FAM8A1 (family with sequence similarity 8 member A1)
- GADD45B (growth arrest and DNA damage inducible beta)
- GBP2 (guanylate binding protein 2)
- GOLGA8A (golgin A8 family member A)
- GPX3 (glutathione peroxidase 3)
- H2AC6 (H2A clustered histone 6)
- IFI27 (interferon alpha inducible protein 27)
- IFITM1 (interferon induced transmembrane protein 1)
- IL32 (interleukin 32)
- ISG15 (ISG15 ubiquitin like modifier)
- KRT18 (keratin 18)
- KRT23 (keratin 23)
- LUM (lumican)
- MME (membrane metalloendopeptidase)
- MN1 (MN1 proto-oncogene, transcriptional regulator)
- MSMO1 (methylsterol monooxygenase 1)
- NDRG1 (N-myc downstream regulated 1)
- NQO2 (N-ribosyldihydronicotinamide:quinone dehydrogenase 2)
- NUPR1 (nuclear protein 1, transcriptional regulator)
- NXN (nucleoredoxin)
- PAWR (pro-apoptotic WT1 regulator)
- RBP1 (retinol binding protein 1)
- RCN1 (reticulocalbin 1)
- REEP1 (receptor accessory protein 1)
- RHOB (ras homolog family member B)
- RHOQ (ras homolog family member Q)
- RRAGD (Ras related GTP binding D)
- SCD (stearoyl-CoA desaturase)
- SCGB2A2 (secretoglobin family 2A member 2)
- SELENOP (selenoprotein P)
- SLC25A4 (solute carrier family 25 member 4)
- SLC38A1 (solute carrier family 38 member 1)
- SLC7A11 (solute carrier family 7 member 11)
- SNX11 (sorting nexin 11)
- SPP1 (secreted phosphoprotein 1)
- SULT1C2 (sulfotransferase family 1C member 2)
- TNS1 (tensin 1)
- TPD52L1 (TPD52 like 1)
- TSC22D3 (TSC22 domain family member 3)
- XIST (X inactive specific transcript)
- YPEL5 (yippee like 5)
- ZMYM2 (zinc finger MYM-type containing 2)

Down-regulated or lower (66):
BRCA1, CANT1, CCND1, CCNF, CDC25A, CDCA3, CDCA4, CDK1, CDKN2C, CENPU, CHEK2, COPS7A, CRYBG1, CSGALNACT1, DDX3Y, DTL, EIF5A, EMP1, ENC1, EREG, ETV1, FANCI, FEN1, FOSL1, FOXM1,
GINS1, HJURP, HMGA1, IL1R2, KIF18B, KIFBP, KRT6B, LIG1, LOC283683, MCM10, MCM2, MCM4, MCM5, MCM7, MYBL1, NEMP1, NET1, NETO2, NPTX1, NPTX2, NUP85, PCSK1, PDE4B, PRC1, PRIM1,
RAD51AP1, RFC2, RFC3, RNASEH2A, RRM2, SERPINB2, SPRY2, STC1, STX1A, TFPI2, TIMELESS, TLR4, TOP2A, TSPYL5, UBE2E3, ZWINT
